# CRCGN014_HEPG2_24H:D22

Organism: Homo sapiens
Source: Harmonizome dataset Carcinogenome Chemical Perturbation Carcinogenicity Signatures
Set type: small molecule perturbation
Association: gene-small molecule perturbation associations by differential expression of gene following small molecule perturbation
Measurement: gene expression by L1000 assay

thioacetamide 40.4 um perturbation at 24 h in HEPG2 (Carcinogenome)

Increased expression (17):
CIAO3, RPP38, DHX29, HOXA10, NOTCH1, CASP10, CXCL2, GPER1, GSTZ1, MAP7, KIF5C, SOCS2, HOXA10-HOXA9, RBMX, CD1D, CYCS, PSMC3

Decreased expression (16):
- IARS2 (isoleucyl-tRNA synthetase 2, mitochondrial)
- COG2 (component of oligomeric golgi complex 2)
- PCNA (proliferating cell nuclear antigen)
- CCNB2 (cyclin B2)
- PEG10 (paternally expressed 10)
- ACOT9 (acyl-CoA thioesterase 9)
- LDHD (lactate dehydrogenase D)
- HERPUD1 (homocysteine inducible ER protein with ubiquitin like domain 1)
- TLCD3A (TLC domain containing 3A)
- SLC7A5 (solute carrier family 7 member 5)
- HMGCS1 (3-hydroxy-3-methylglutaryl-CoA synthase 1)
- MAPK13 (mitogen-activated protein kinase 13)
- GNAS (GNAS complex locus)
- EGF (epidermal growth factor)
- ENOX1 (ecto-NOX disulfide-thiol exchanger 1)
- RBBP7 (RB binding protein 7, chromatin remodeling factor)
